Organism: Homo sapiens
Source: CM4AI KOLF21J CRISPRi Gene Perturbation Atlas, Harmonizome

Up-regulated genes (247):
C1orf105, SERGEF, ABHD4, TPM3, BABAM2, TMC2, DDX27, CNTN6, KCNA7, NRCAM, MLC1, LUC7L2, NMUR1, ZNF471, DIPK1C, PLCXD3, LY6G6D, SUV39H2, EOMES, ESYT1, LOC124909439, GABRR2, SOST, DEPDC1, FNDC5,
KCNJ9, STYXL2, TMEM52B, MROH5, PRPF8, ACVRL1, LPAR2, MCHR2, PCK2, LGALS7B, SLC36A3, ABCA8, QNG1, HBA2, EZH2, THAP12, CSTL1, PDZK1, ELAVL4, FBXO39, SPATA31G1, FAM216B, FMOD, PDZD9, ALLC,
CCNI2, CPA2, ANO6, SRGN, CCDC59, ALDH3B1, HHEX, RIBC1, SLC46A3, SNX31, MYCL, TMEM204, TMEM121, SMIM35, ADAMTS8, AQP1, GYS2, CFAP54, DLX2, ATP11A, ITGB3, CSF3R, GPR21, CCDC195, GUCY2D,
CFAP141, ASB4, CDC123, MAB21L4, TMEM109, GLT6D1, HPX, ATOH1, ZNF474, EMCN, SUPT20HL1, RASSF10, LMF2, UBR4, AREL1, NUDT11, LOC102724877, S100A13, ICAM5, NPIPB9, CCN5, BMP5, CMPK2, POLR2J, MACROH2A2,
SLC35F6, GABRR1, C20orf144, SLC25A31, PTOV1, SDR16C5, FRG2C, DEGS2, INSL3, NIPAL4, PLVAP, SPAG6, BCL9, NUDT18, FBXW8, SCMH1, PLA2G5, RHAG, C20orf204, SLC22A24, MAGEA3, HROB, MRTFB, TRPM2, PTGS2,
FCMR, GAL3ST2, PHIP, NCKAP1L, SDAD1, LMBR1, TNFRSF4, TRAF3IP3, DPYS, ZNF84, RCAN1, HIPK3, TMEM86B, IL22RA2, TEX26, MYOM3, OR56A3, LMNB1, CCN6, LAIR1, IFNL3, KCNJ15, FBN2, IFIT3, GLDN,
ITGAD, AHSG, KCNE1, STOML3, VSIG10L2, MAB21L3, DGAT2, APBB1IP, C7orf57, KIRREL3, HBZ, SMCO1, AK8, MAL, PPBP, IL24, SERPINB11, AKR1C8, LY6G6F, TAF9B, COX7B2, B3GNT3, LRRIQ3, FNDC9, SLC35D1,
PGPEP1L, PREX1, CARNS1, THEMIS, CLXN, SLC5A8, UBE2Q1, SHANK2, ARGFX, SERPINB8, GNLY, GSC, TMTC1, INVS, ZIM2, MILR1, SPINK4, OXGR1, GUCD1, CEBPZOS, ASCL1, SDS, AP5Z1, MIOX, APOBEC3D,
DRC5, TTBK1, MNX1, ARL4A, GATA6, CEMP1, ARL13A, OOSP3, ACSM5, ERICH6, OR9H1, ZNF701, NBEAL1, HSD17B13, GLCCI1, ITGB8, GFPT1, CLU, TMEM217, OPRL1, NOBOX, TMPRSS3, NEO1, B4GALNT2, LYPD4,
LIPH, ATP6V1F, GSTT2B, NHLRC4, NOTCH2NLR, RHOXF2, ABCA9, TRPC5OS, APOL3, LILRB3, OR56A4, CIMIP2A, OLA1, QPRT, NANOS3, LY6H, ZNF746, ADTRP, C2CD4A, FAHD2B, S100A3, ATL2

Silenced gene: ZSCAN23
